Gene list: scopolamine-3357
Species: Homo sapiens
Database: Harmonizome dataset CMAP Signatures of Differentially Expressed Genes for Small Molecules
Set type: small molecule perturbation
Association: gene-small molecule associations by differential expression of gene following small molecule perturbation
Measurement: gene expression by microarray

Increased expression (98):
ADAMTS12, ANO2, ARID1A, ATG10, BCL2L10, BRME1, BTF3P11, CAMK4, CASP1, CD1E, CD22, CD7, CDK13, CHRNA3, CLCA1, CNR2, CRISP2, DEAF1, DEFB126, DOK5, DYRK1A, EDA, EMP3, FN1, FRAS1,
FSHB, GAS7, GPC1, GPRIN2, HAB1, HAL, HBB, HDAC6, HYAL3, ID4, IGFALS, IGHD, IL1RN, IL2, ITGA8, ITGBL1, KHDRBS3, LAMB4, LGALS4, LRCH4, LRRC17, MAG, MAGEA5P, MAPK8IP1, MEF2D,
MEG3, MIER2, MOB3B, MOBP, MXRA8, NCKIPSD, NCR3, NEUROD1, NOP16, NRF1, PDE10A, PDE3B, PICK1, PLK3, PMS2P3, PRB3, PRDX2, PRKCA, QTGAL, RBFOX1, RPS6KA6, SAMD9, SH3BP2, SIPA1, SLC12A3,
SLC1A4, SLC35E2A, SLC66A3, SLC7A8, SNTG1, SPACA1, SPEG, SPOCK2, SPRR1B, SPTLC3, TAT, TGFB2, TJAP1, TOR4A, TRIM10, TRIM38, VPS9D1, WDTC1, WFDC2, WSCD1, YY2, ZNF3, ZNF76

Decreased expression (98):
CBR4, FOXI1, MBOAT2, MDN1, RALGPS2, EHHADH, TRAIP, H2AC14, LIN7A, ERCC4, HYI, TSPYL2, BAHCC1, SUZ12P1, ZNF74, C1orf56, ARID3A, TOP6BL, FILIP1L, FOXC1, BCORL1, CACNA1H, SCAI, MRM1, TRIM16,
RELB, GINS4, TPST2, DIXDC1, OLFML3, ENTPD7, MTCP1, UPP1, ZFHX2, CD302, RPL23AP32, DHX57, NAV2, GUSBP3, SH3BGR, IMPACT, SMCO4, NUBPL, DSCAM, PLCD1, VLDLR, SIRT6, ZBTB39, B4GALT2, FLRT3,
NEAT1, FERRY3, TUBA3C, LNPEP, MICAL1, ZNF652, CYP20A1, SEMA4D, TMSB15A, SLC12A8, FOXD1, CSTA, THNSL1, PRRG4, TRMT1L, RUNDC3B, ARMCX2, SYBU, C9orf40, TNFSF9, ZBTB3, ZBTB6, ELOVL4, TRAPPC13, SMG1,
MTERF4, ZNF665, B3GNT3, TMEM62, SOX12, OBI1, TIMM50, RPGRIP1L, HGSNAT, KIF13B, USP19, ZNF862, ADAP2, NUP62CL, RAD54L2, PRODH, DEPTOR, SEMA4A, KIAA0232, OPA3, SLC8B1, CDC42EP1, TBC1D2
